Organism: Homo sapiens
Source: Enrichr library LINCS L1000 Chem Pert Consensus Sigs
Set type: genes differentially expressed after treatment with a drug or compound
Resource: https://maayanlab.cloud/sigcom-lincs/#/Download

Up-regulated or higher (246):
ABCF1, ADAM10, AFP, AK4, ALDH3A1, ALDH6A1, AMACR, ANXA1, AOC1, AP3M2, ARHGAP26, ARID5B, ARL4C, ARPP19, ATF3, ATP2B4, AUTS2, BAMBI, BIRC5, BRD7, BSPRY, CA12, CAMK2N1, CAP2, CAPN3,
CARMIL1, CASP2, CCNA2, CD74, CD99, CDC42, CDH1, CDH3, CDS1, CENPE, CENPF, CETN2, CLDN7, CLDN8, CNR1, COBL, COL15A1, CRISP3, CRYBG1, CTNNB1, CTSB, CTSH, CTSZ, CXADR, CXCL3,
CXCL8, CYP51A1, DACH1, DAZAP2, DDAH2, DEFB1, DES, DHCR7, DHRS3, DHTKD1, DLST, DPEP1, DSC3, DUOX2, E2F2, EBP, EFNB2, EIF4B, ELF3, EMP1, EMX2, ENC1, ENO2, EPHA4, ERO1A,
ESRP1, EYA2, F3, FAM171A1, FGFBP1, FGFR4, FLNA, FLOT1, GALNT12, GALNT3, GALNT6, GALNT7, GCNT1, GDI2, GPM6A, GRB7, HACD1, HLA-B, HLA-DQA1, HMGCR, HMGCS1, HNRNPA0, HS3ST1, HSD11B2, IDI1,
IGFBP2, IGFBP5, IKBKE, IL1RN, INSIG1, IPO7, IVL, JUN, JUP, KDM5D, KHDRBS3, KIF11, KIF20A, KIF5C, KIFC1, KLF6, KLK11, KLK13, KRAS, KRT1, KRT13, KRT6A, LDLR, LGALS2, LMNB1,
LMO4, LSS, LY6D, MAFB, MAFF, MAL, MAP7, MAPK6, MARCKS, MDK, MEIS2, MME, MMP12, MSMO1, MSRA, MYCL, NEK2, NELL2, NHERF1, NKX3-1, NLRP2, NMU, NPY, NR1D2, NR2F2,
NREP, NRIP3, NRN1, NRP1, NSDHL, NUSAP1, OCA2, OLFM4, OPHN1, P2RY2, PAK1, PCNT, PCP4, PCYOX1, PDP1, PDZK1IP1, PEG3, PER3, PERP, PFKL, PGAM1, PHLDA1, PHLDA2, PHYH, PI3,
PITX1, PKM, PLAUR, PLK1, PNPLA3, PPM1H, PRAME, PRKCH, PRSS21, PRUNE2, PTGES, PTX3, RAB25, RAB6A, RAD23B, RAP2C, RARRES1, RHCG, RIPK4, RMND1, RPS4Y1, RRS1, S100A7, SAT1, SCD,
SELENOP, SEPHS1, SERINC5, SERPINB2, SERPINB3, SET, SLC27A2, SLC2A3, SLC44A4, SMAGP, SORBS1, SORBS2, SPIN1, SPINK5, SPP1, SPRR1A, SPRR1B, SPRR3, SQLE, SREBF2, SSX2IP, ST14, SUMO3, SVIL, SYK,
TACSTD2, TCN1, TGFBR3, THBS1, TMPRSS11E, TMPRSS4, TNC, TPM4, TREM1, TRIB2, TRIM44, TSPAN1, TUBB, TUBB2A, TYR, UBE2C, VDAC1, WEE1, YWHAZ, ZBTB18, ZFP36L1

Down-regulated or lower (243):
CDO1, LPCAT1, FKBP11, RGS13, CACNA2D2, BEX1, CPT1A, CDC20, TSPAN13, SHC1, DNAJC12, HOPX, OBSL1, FABP4, C4BPA, SFTPD, TRIB3, TRIM8, CXCL14, PAPSS2, MTIF2, GOLGA8H, S100A4, ATP2A3, C1QB,
AKR1C3, MET, POLG2, CD38, TGFB1, CA2, KRT18, SPR, PIEZO2, ABCA8, SORBS3, BGN, LGALS3BP, SLC35G2, CEBPZ, NNMT, PPIF, IGFBP4, ADGRF5, ADIRF, SRGN, KRT7, FGL1, CTH, RGS16,
FASTKD3, AZGP1, COL16A1, OXTR, LMO2, TIMP1, MFAP3L, MNAT1, CD40, PON1, ARNT2, CILP, PON3, NIT2, CXCL10, CLEC3B, CCL19, GOLGA8A, EGFL6, MT1G, MMP7, CP, MT1HL1, CAPRIN2, CHI3L1,
ANKRD27, GSTT1, PILRB, ASNS, SLC30A1, ZBTB20, RTN2, COL3A1, PLEKHM1, POSTN, SDC1, MT1E, PON2, FOXO1, FIS1, IMP4, SLC12A7, CRABP1, PRRC2C, AQP1, TLR2, GCH1, DNAJA3, MT1H, TSPAN4,
CXCL9, STK17A, POU2AF1, MOB4, IL32, MAGEA4, SCG5, GLA, PCDH17, ANXA10, INTS13, ELN, CXCL6, MMP2, TNFRSF17, VCAM1, STUB1, CD36, BIRC3, EAF2, ADGRG2, EEF1A2, FUT8, HYOU1, MRPS30,
PLAAT3, LBP, TPBG, ITIH5, FKBP1B, ZNF638, SNX10, RBM26, TCTA, CLU, GCLM, SOCS1, MT1M, TNFAIP6, ASS1, LY96, AMIGO2, EXOC3, SLC39A14, LUM, P2RY14, RBM6, VPS72, STK10, ICAM2,
RGS5, CRP, INHBE, TXNDC9, MINPP1, CCL8, PDGFRA, MT2A, NPTX2, IFIT1, CXCL13, C1QA, RARRES2, IFI27, DMTF1, NOTCH2NLA, CHGB, PRDX2, EXT1, APOBEC3G, EDN1, MYBPC1, CXCL12, TGDS, CFH,
ISG15, MICALL2, DCN, GSPT2, FRZB, SNAI2, FGA, ITSN2, TST, BCAR3, SEC14L1, BCL2L1, JCHAIN, FUT1, LXN, IL1R2, MT1X, RGS2, TENT4A, CXCL11, SEL1L3, PARP12, ANOS1, NPY1R, ACADVL,
ADH1B, ISYNA1, EGR2, MFAP2, FEZ1, FGFR2, ARMCX2, AKR1C1, POLR3G, NIT1, ADO, ABCG1, ELOVL4, SLC38A1, VAMP1, MT1F, INHBB, COL5A2, HAPLN1, SLC7A5, PDZD2, UROD, ORM1, AKR1C2, SOCS2,
ACAA2, ORC1, PTPRC, SAMSN1, MEST, TNS3, DLC1, ADGRL4, S100P, TMEM176B, TRIM22, MAN2C1, ALDH2, GZMA, HSD17B2, NME3, ID1, STC2

Gene list: Fluvoxamine
